Set: CRCGN016_MCF10A.TP53.M_24H:M03
Species: Homo sapiens
Database: Harmonizome dataset Carcinogenome Chemical Perturbation Carcinogenicity Signatures
Description: nitrofurantoin 11.03 um perturbation at 24 h in MCF10A.TP53.M (Carcinogenome)
Set type: small molecule perturbation
Association: gene-small molecule perturbation associations by differential expression of gene following small molecule perturbation
Measurement: gene expression by L1000 assay

Increased expression (16):
- CCP110 (centriolar coiled-coil protein 110)
- DDX42 (DEAD-box helicase 42)
- MYLK (myosin light chain kinase)
- SPAG4 (sperm associated antigen 4)
- DCUN1D4 (defective in cullin neddylation 1 domain containing 4)
- MINDY1 (MINDY lysine 48 deubiquitinase 1)
- SUPV3L1 (Suv3 like RNA helicase)
- ACBD3 (acyl-CoA binding domain containing 3)
- PSMD10 (proteasome 26S subunit, non-ATPase 10)
- FIP1L1 (factor interacting with PAPOLA and CPSF1)
- IKZF1 (IKAROS family zinc finger 1)
- MMP1 (matrix metallopeptidase 1)
- RXYLT1 (ribitol xylosyltransferase 1)
- PLS1 (plastin 1)
- TIPIN (TIMELESS interacting protein)
- GET1 (guided entry of tail-anchored proteins factor 1)

Decreased expression (21):
- PSMB8 (proteasome 20S subunit beta 8)
- KIF20A (kinesin family member 20A)
- RPS5 (ribosomal protein S5)
- RPL18 (ribosomal protein L18)
- KDM3A (lysine demethylase 3A)
- RPL29 (ribosomal protein L29)
- ATP11B (ATPase phospholipid transporting 11B (putative))
- PSMB9 (proteasome 20S subunit beta 9)
- RPL6 (ribosomal protein L6)
- STIMATE (STIM activating enhancer)
- NOP53 (NOP53 ribosome biogenesis factor)
- RPLP2 (ribosomal protein lateral stalk subunit P2)
- STXBP2 (syntaxin binding protein 2)
- EXD3 (exonuclease 3'-5' domain containing 3)
- TOR1A (torsin family 1 member A)
- DGCR2 (DiGeorge syndrome critical region gene 2)
- RLN1 (relaxin 1)
- TP53BP2 (tumor protein p53 binding protein 2)
- TUT1 (terminal uridylyl transferase 1, U6 snRNA-specific)
- NFKBIE (NFKB inhibitor epsilon)
- HAMP (hepcidin antimicrobial peptide)
